Gene set: Dihydroartemisinin_NCI-H460
Species: Homo sapiens
Database: Harmonizome dataset Tahoe Therapeutics Tahoe 100M Perturbation Atlas
Description: Dihydroartemisinin perturbation in NCI-H460 cell line (Tahoe Therapeutics)
Set type: drug perturbation
Association: gene-drug perturbation associations by differential expression of gene following drug perturbation
Measurement: gene expression by RNA-seq

Increased expression (100):
MCL1, IGFBP3, FN1, HSP90B1, CD55, RPL3, CANX, HERC4, LDHA, STC1, VIM, P4HB, GDA, P4HA1, MYOF, ESYT2, AGAP1, TNFAIP3, SLC2A3, IL6, PHLDA1, AUTS2, APLP2, FLNB, NBEAL1,
FMNL2, DGKD, PYGL, EEF2, TMX4, LIMCH1, NCOR2, NDRG1, RABGEF1, CHL1, INHBA, HLA-A, EPB41L3, PCBP2, COPA, MSN, ERO1A, PDGFA, ERRFI1, DNER, PTPN12, ITPRID2, MAP7, SOD2, DOCK5,
HDAC4, STC2, PITPNC1, BASP1, ZC3HAV1, CTBP2, DHRSX, WSB1, FNIP1, PAG1, ARHGEF10, CTSL, SERPINE2, ZNF638, SMOC1, AKAP13, FNDC3A, ENO2, DDIT4, GIGYF2, MAP4K4, RPS4Y1, BNIP3L, LRRFIP1, DDX60,
NPAS2, GNPDA1, PDIA6, TPM4, PRKCA, COL4A6, PM20D1, KIF16B, SDK1, INSIG2, NR4A2, CHD1L, PDIA3, TBC1D8, DPYSL2, PRKRIP1, PCBP3, SAMD4A, DYNC1H1, XYLT1, CD99, CA12, DENND1A, RCOR1, MACF1

Decreased expression (100):
- PDE4D (phosphodiesterase 4D)
- CDH11 (cadherin 11)
- EFNA5 (ephrin A5)
- HSPA5 (heat shock protein family A (Hsp70) member 5)
- NALF1 (NALCN channel auxiliary factor 1)
- TXNRD1 (thioredoxin reductase 1)
- TMSB10 (thymosin beta 10)
- ASPH (aspartate beta-hydroxylase)
- HSP90AA1 (heat shock protein 90 alpha family class A member 1)
- TRIO (trio Rho guanine nucleotide exchange factor)
- COL8A1 (collagen type VIII alpha 1 chain)
- HSPD1 (heat shock protein family D (Hsp60) member 1)
- MDM2 (MDM2 proto-oncogene)
- SMYD3 (SET and MYND domain containing 3)
- PSD3 (pleckstrin and Sec7 domain containing 3)
- HNRNPA2B1 (heterogeneous nuclear ribonucleoprotein A2/B1)
- TFPI2 (tissue factor pathway inhibitor 2)
- RPS24 (ribosomal protein S24)
- NRCAM (neuronal cell adhesion molecule)
- COL5A2 (collagen type V alpha 2 chain)
- PDE10A (phosphodiesterase 10A)
- GAPDH (glyceraldehyde-3-phosphate dehydrogenase)
- TNPO1 (transportin 1)
- NEK7 (NIMA related kinase 7)
- PLCB1 (phospholipase C beta 1)
- SLC7A11 (solute carrier family 7 member 11)
- RTN4 (reticulon 4)
- RPLP1 (ribosomal protein lateral stalk subunit P1)
- ACTG1 (actin gamma 1)
- NAMPT (nicotinamide phosphoribosyltransferase)
- RPL26 (ribosomal protein L26)
- RPL23 (ribosomal protein L23)
- SPOCK1 (SPARC (osteonectin), cwcv and kazal like domains proteoglycan 1)
- AKR1C1 (aldo-keto reductase family 1 member C1)
- ENAH (ENAH actin regulator)
- DOCK4 (dedicator of cytokinesis 4)
- NAP1L1 (nucleosome assembly protein 1 like 1)
- DHX9 (DExH-box helicase 9)
- RPS21 (ribosomal protein S21)
- CXCL8 (C-X-C motif chemokine ligand 8)
- RPL35A (ribosomal protein L35a)
- SEMA3A (semaphorin 3A)
- MAN2A1 (mannosidase alpha class 2A member 1)
- DDX5 (DEAD-box helicase 5)
- RPL34 (ribosomal protein L34)
- NT5C2 (5'-nucleotidase, cytosolic II)
- PLEKHA5 (pleckstrin homology domain containing A5)
- RPL12 (ribosomal protein L12)
- RPS8 (ribosomal protein S8)
- CENPF (centromere protein F)
- TM4SF1 (transmembrane 4 L six family member 1)
- CTSC (cathepsin C)
- SLC2A13 (solute carrier family 2 member 13)
- PALLD (palladin, cytoskeletal associated protein)
- DCBLD2 (discoidin, CUB and LCCL domain containing 2)
- NFE2L2 (NFE2 like bZIP transcription factor 2)
- PRKN (parkin RBR E3 ubiquitin protein ligase)
- POLR2A (RNA polymerase II subunit A)
- JMJD1C (jumonji domain containing 1C)
- RPLP2 (ribosomal protein lateral stalk subunit P2)
- DIAPH3 (diaphanous related formin 3)
- MAP1B (microtubule associated protein 1B)
- PRDX1 (peroxiredoxin 1)
- CDK6 (cyclin dependent kinase 6)
- TAF1D (TATA-box binding protein associated factor, RNA polymerase I subunit D)
- WDR43 (WD repeat domain 43)
- OLA1 (Obg like ATPase 1)
- CALM2 (calmodulin 2)
- PRRC2C (proline rich coiled-coil 2C)
- LOC112694756 (uncharaterized LOC112694756)
- NOP58 (NOP58 ribonucleoprotein)
- SLF1 (SMC5/6 complex localization factor 1)
- CTNNA1 (catenin alpha 1)
- NIPBL (NIPBL cohesin loading factor)
- SLC39A8 (solute carrier family 39 member 8)
- RPL35 (ribosomal protein L35)
- ANTXR1 (ANTXR cell adhesion molecule 1)
- PUM2 (pumilio RNA binding family member 2)
- EIF4G2 (eukaryotic translation initiation factor 4 gamma 2)
- MARCHF6 (membrane associated ring-CH-type finger 6)
- RPL38 (ribosomal protein L38)
- ANLN (anillin, actin binding protein)
- DNAH14 (dynein axonemal heavy chain 14)
- SRGAP1 (SLIT-ROBO Rho GTPase activating protein 1)
- LRPPRC (leucine rich pentatricopeptide repeat containing)
- HIF1A (hypoxia inducible factor 1 subunit alpha)
- TPT1 (tumor protein, translationally-controlled 1)
- CDH13 (cadherin 13)
- HMGB1 (high mobility group box 1)
- HNRNPH1 (heterogeneous nuclear ribonucleoprotein H1)
- CREB5 (cAMP responsive element binding protein 5)
- ASPM (assembly factor for spindle microtubules)
- NUCKS1 (nuclear casein kinase and cyclin dependent kinase substrate 1)
- RNF19A (ring finger protein 19A, RBR E3 ubiquitin protein ligase)
- RPS6 (ribosomal protein S6)
- RGS2 (regulator of G protein signaling 2)
- RPS2 (ribosomal protein S2)
- NCOA7 (nuclear receptor coactivator 7)
- TCF12 (transcription factor 12)
- TOP2A (DNA topoisomerase II alpha)
